BRD-A51777634_-666_MCF7_6.0_h_10.0_um
Homo sapiens, Harmonizome dataset LINCS L1000 CMAP Signatures of Differentially Expressed Genes for Small Molecules

Set type: small molecule perturbation
Association: gene-small molecule associations by differential expression of gene following small molecule perturbation
Measurement: gene expression by L1000 assay

Increased expression (58):
1060P11.3, ADM, AGR2, AK4, ALDOC, BHLHE40, BLCAP, BNIP3, BNIP3L, CDKN1A, COXFA4L2, DDIT4, DLK1, EGLN3, ENO1, ENO2, FAM162A, FOS, GADD45B, GBE1, GPI, HILPDA, HK2, IER3, KDM3A,
KLF4, LOX, MAFF, MKNK2, MT1X, MXI1, NDRG1, NFIL3, P4HA1, P4HA2, PDK1, PGK1, PGM1, PNMA2, RALGDS, RIOK3, SERPINA1, SERPINB1, SIK1, SLC16A3, SLC1A1, SLC2A1, SLC2A3, SLC6A8, STC1,
STC2, TENT5A, TFF3, TLCD3A, TMEM45A, TNNC1, VEGFA, VLDLR

Decreased expression (19):
- AURKA (aurora kinase A)
- CENPF (centromere protein F)
- CYP1B1 (cytochrome P450 family 1 subfamily B member 1)
- GTSE1 (G2 and S-phase expressed 1)
- GUCY1A1 (guanylate cyclase 1 soluble subunit alpha 1)
- HSPA1A (heat shock protein family A (Hsp70) member 1A)
- IGL (immunoglobulin lambda locus)
- KCTD12 (potassium channel tetramerization domain containing 12)
- KIF14 (kinesin family member 14)
- KIF20A (kinesin family member 20A)
- KYNU (kynureninase)
- LPAR6 (lysophosphatidic acid receptor 6)
- LTF (lactotransferrin)
- PLK1 (polo like kinase 1)
- PSRC1 (proline and serine rich coiled-coil 1)
- SMAD1 (SMAD family member 1)
- ST6GAL1 (ST6 beta-galactoside alpha-2,6-sialyltransferase 1)
- TNFSF10 (TNF superfamily member 10)
- UBE2C (ubiquitin conjugating enzyme E2 C)
